Organism: Homo sapiens
Source: Harmonizome dataset Tahoe Therapeutics Tahoe 100M Perturbation Atlas
Set type: drug perturbation
Association: gene-drug perturbation associations by differential expression of gene following drug perturbation
Measurement: gene expression by RNA-seq

Increased expression (100):
- NUP58 (nucleoporin 58)
- KLF7 (KLF transcription factor 7)
- FNDC3B (fibronectin type III domain containing 3B)
- WDR43 (WD repeat domain 43)
- SPAG9 (sperm associated antigen 9)
- TXNRD1 (thioredoxin reductase 1)
- KYNU (kynureninase)
- SMAD3 (SMAD family member 3)
- GLS2 (glutaminase 2)
- BTAF1 (B-TFIID TATA-box binding protein associated factor 1)
- ATP13A3 (ATPase 13A3)
- UBR5 (ubiquitin protein ligase E3 component n-recognin 5)
- LUC7L3 (LUC7 like 3 pre-mRNA splicing factor)
- NCKAP1 (NCK associated protein 1)
- ABCA1 (ATP binding cassette subfamily A member 1)
- WAC (WW domain containing adaptor with coiled-coil)
- RB1CC1 (RB1 inducible coiled-coil 1)
- ZFAND3 (zinc finger AN1-type containing 3)
- RPS18 (ribosomal protein S18)
- BCAR3 (BCAR3 adaptor protein, NSP family member)
- RBM33 (RNA binding motif protein 33)
- RNF145 (ring finger protein 145)
- SFPQ (splicing factor proline and glutamine rich)
- RBM39 (RNA binding motif protein 39)
- KMT2E (lysine methyltransferase 2E (inactive))
- ECPAS (Ecm29 proteasome adaptor and scaffold)
- PUM2 (pumilio RNA binding family member 2)
- TSC22D2 (TSC22 domain family member 2)
- PSME4 (proteasome activator subunit 4)
- ARGLU1 (arginine and glutamate rich 1)
- FUBP1 (far upstream element binding protein 1)
- PPFIA1 (PPFI scaffold protein A1)
- APP (amyloid beta precursor protein)
- USP15 (ubiquitin specific peptidase 15)
- POU2F1 (POU class 2 homeobox 1)
- HELZ (helicase with zinc finger)
- DHX15 (DEAH-box helicase 15)
- ADAM9 (ADAM metallopeptidase domain 9)
- CD109 (CD109 molecule)
- NUP153 (nucleoporin 153)
- TBL1XR1 (TBL1X/Y related 1)
- CYRIB (CYFIP related Rac1 interactor B)
- YTHDC1 (YTH N6-methyladenosine RNA binding protein C1)
- NPM1 (nucleophosmin 1)
- ZMYM2 (zinc finger MYM-type containing 2)
- STRN3 (striatin 3)
- CHD1 (chromodomain helicase DNA binding protein 1)
- AUH (AU RNA binding methylglutaconyl-CoA hydratase)
- RIGI (RNA sensor RIG-I)
- NBAS (NBAS subunit of NRZ tethering complex)
- CHD7 (chromodomain helicase DNA binding protein 7)
- MCTP1 (multiple C2 and transmembrane domain containing 1)
- PICALM (phosphatidylinositol binding clathrin assembly protein)
- BRD2 (bromodomain containing 2)
- STK17A (serine/threonine kinase 17a)
- PCBP2 (poly(rC) binding protein 2)
- HIVEP2 (HIVEP zinc finger 2)
- UBE3A (ubiquitin protein ligase E3A)
- EPB41L2 (erythrocyte membrane protein band 4.1 like 2)
- LRPPRC (leucine rich pentatricopeptide repeat containing)
- SCAF4 (SR-related CTD associated factor 4)
- MED13L (mediator complex subunit 13L)
- MYOF (myoferlin)
- PSMD14 (proteasome 26S subunit, non-ATPase 14)
- GOLGA4 (golgin A4)
- CSPP1 (centrosome and spindle pole associated protein 1)
- CASC3 (CASC3 exon junction complex subunit)
- ETNK1 (ethanolamine kinase 1)
- ZNF207 (zinc finger protein 207)
- ITGAV (integrin subunit alpha V)
- SMG1 (SMG1 nonsense mediated mRNA decay associated PI3K related kinase)
- PFKFB3 (6-phosphofructo-2-kinase/fructose-2,6-biphosphatase 3)
- NOP58 (NOP58 ribonucleoprotein)
- PPP2R2A (protein phosphatase 2 regulatory subunit Balpha)
- PCNX1 (pecanex 1)
- BRWD1 (bromodomain and WD repeat domain containing 1)
- SOD2 (superoxide dismutase 2)
- ADAM17 (ADAM metallopeptidase domain 17)
- ABI1 (abl interactor 1)
- SP3 (Sp3 transcription factor)
- KDM6A (lysine demethylase 6A)
- PAWR (pro-apoptotic WT1 regulator)
- DYRK1A (dual specificity tyrosine phosphorylation regulated kinase 1A)
- PCMTD1 (protein-L-isoaspartate (D-aspartate) O-methyltransferase domain containing 1)
- NEK7 (NIMA related kinase 7)
- SAMD4A (sterile alpha motif domain containing 4A)
- CCNY (cyclin Y)
- MED13 (mediator complex subunit 13)
- MSN (moesin)
- SCYL2 (SCY1 like pseudokinase 2)
- GARS1 (glycyl-tRNA synthetase 1)
- RAD23B (RAD23 nucleotide excision repair protein B)
- SCAF8 (SR-related CTD associated factor 8)
- OLA1 (Obg like ATPase 1)
- TRIM33 (tripartite motif containing 33)
- SREK1 (splicing regulatory glutamic acid and lysine rich protein 1)
- SRSF1 (serine and arginine rich splicing factor 1)
- PRP4K (pre-mRNA processing factor kinase PRP4K)
- AP1G1 (adaptor related protein complex 1 subunit gamma 1)
- PPHLN1 (periphilin 1)

Decreased expression (100):
- VIM (vimentin)
- GAPDH (glyceraldehyde-3-phosphate dehydrogenase)
- TMSB10 (thymosin beta 10)
- ADAMTS6 (ADAM metallopeptidase with thrombospondin type 1 motif 6)
- PHACTR1 (phosphatase and actin regulator 1)
- AKAP12 (A-kinase anchoring protein 12)
- EFNA5 (ephrin A5)
- EXT1 (exostosin glycosyltransferase 1)
- LSAMP (limbic system associated membrane protein)
- ASPH (aspartate beta-hydroxylase)
- PRKG1 (protein kinase cGMP-dependent 1)
- SAMD3 (sterile alpha motif domain containing 3)
- TPT1 (tumor protein, translationally-controlled 1)
- SLC8A1 (solute carrier family 8 member A1)
- RPS6 (ribosomal protein S6)
- HMGA2 (high mobility group AT-hook 2)
- KIAA1217 (KIAA1217)
- ANK3 (ankyrin 3)
- ACTG1 (actin gamma 1)
- PLOD2 (procollagen-lysine,2-oxoglutarate 5-dioxygenase 2)
- PTPRG (protein tyrosine phosphatase receptor type G)
- KIAA1549L (KIAA1549 like)
- SIPA1L3 (signal induced proliferation associated 1 like 3)
- CDH13 (cadherin 13)
- AHNAK (AHNAK nucleoprotein)
- ERRFI1 (ERBB receptor feedback inhibitor 1)
- RBMS3 (RNA binding motif single stranded interacting protein 3)
- MMP12 (matrix metallopeptidase 12)
- PLEKHA5 (pleckstrin homology domain containing A5)
- MYO10 (myosin X)
- MAPKAP1 (MAPK associated protein 1)
- TM4SF1 (transmembrane 4 L six family member 1)
- NAV1 (neuron navigator 1)
- GPC6 (glypican 6)
- MT2A (metallothionein 2A)
- SDCCAG8 (SHH signaling and ciliogenesis regulator SDCCAG8)
- RPS3 (ribosomal protein S3)
- SRGAP1 (SLIT-ROBO Rho GTPase activating protein 1)
- ABL2 (ABL proto-oncogene 2, non-receptor tyrosine kinase)
- EGR1 (early growth response 1)
- TPM4 (tropomyosin 4)
- ANXA2 (annexin A2)
- RPL35A (ribosomal protein L35a)
- PBX3 (PBX homeobox 3)
- C2CD2 (C2 calcium dependent domain containing 2)
- MACF1 (microtubule actin crosslinking factor 1)
- HDAC9 (histone deacetylase 9)
- PTMA (prothymosin alpha)
- NDRG1 (N-myc downstream regulated 1)
- DOCK4 (dedicator of cytokinesis 4)
- RPLP0 (ribosomal protein lateral stalk subunit P0)
- RPL23 (ribosomal protein L23)
- PTPRD (protein tyrosine phosphatase receptor type D)
- LDHA (lactate dehydrogenase A)
- RPL12 (ribosomal protein L12)
- CALM1 (calmodulin 1)
- NEDD4L (NEDD4 like E3 ubiquitin protein ligase)
- NAP1L1 (nucleosome assembly protein 1 like 1)
- SERPINE1 (serpin family E member 1)
- RPS25 (ribosomal protein S25)
- RPS8 (ribosomal protein S8)
- CSTB (cystatin B)
- DSCAM (DS cell adhesion molecule)
- RPLP1 (ribosomal protein lateral stalk subunit P1)
- CFAP251 (cilia and flagella associated protein 251)
- DTNA (dystrobrevin alpha)
- PGK1 (phosphoglycerate kinase 1)
- SASH1 (SAM and SH3 domain containing 1)
- RPL37A (ribosomal protein L37a)
- RPS12 (ribosomal protein S12)
- BTG1 (BTG anti-proliferation factor 1)
- LIMCH1 (LIM and calponin homology domains 1)
- RACK1 (receptor for activated C kinase 1)
- YBX3 (Y-box binding protein 3)
- RPS19 (ribosomal protein S19)
- ARHGAP18 (Rho GTPase activating protein 18)
- PITPNC1 (phosphatidylinositol transfer protein cytoplasmic 1)
- BZW1 (basic leucine zipper and W2 domains 1)
- ESM1 (endothelial cell specific molecule 1)
- FTL (ferritin light chain)
- CDK14 (cyclin dependent kinase 14)
- CTSB (cathepsin B)
- RPS24 (ribosomal protein S24)
- KCNMA1 (potassium calcium-activated channel subfamily M alpha 1)
- RPS27A (ribosomal protein S27a)
- NABP1 (nucleic acid binding protein 1)
- JMJD1C (jumonji domain containing 1C)
- TOP2A (DNA topoisomerase II alpha)
- CALD1 (caldesmon 1)
- RPS13 (ribosomal protein S13)
- KPNB1 (karyopherin subunit beta 1)
- RPL30 (ribosomal protein L30)
- SSH2 (slingshot protein phosphatase 2)
- IGF2BP2 (insulin like growth factor 2 mRNA binding protein 2)
- CDK6 (cyclin dependent kinase 6)
- INTS6 (integrator complex subunit 6)
- CAVIN1 (caveolae associated protein 1)
- ZNF804A (zinc finger protein 804A)
- RPL36 (ribosomal protein L36)
- HSP90AA1 (heat shock protein 90 alpha family class A member 1)

Set: Bestatin (hydrochloride)_LOX-IMVI
Bestatin (hydrochloride) perturbation in LOX-IMVI cell line (Tahoe Therapeutics)
